# BB-75-JK26_0.1uM

Organism: Homo sapiens
Source: Harmonizome dataset NIBR DRUG-seq U2OS MoA Box Gene Expression Profiles
Set type: drug perturbation
Association: gene-drug perturbation associations by differential expression of gene following drug perturbation
Measurement: gene expression by RNA-seq

Dose=0.1uM, 2-Amino-4-{[2-(3,5-dimethyl-1h-pyrazol-1-yl)-2-oxoethyl]thio}-6-(methylthio)pyrimidine-5-carbonitrile targeting RPS6KB1, RPS6KB2, RPS6KB3 (Novartis, 11232915)

Increased expression (14):
RPL28, TIMM8B, GNG5, TNNT1, MYL6, BATF, LGALS3BP, FGF8, MYH6, ACRV1, MYL2, SCG2, POLR2L, APEH

Decreased expression (8):
DHX9, RRAGA, SLBP, IVD, ADAM12, GCN1, KDELR3, COL6A1

Link: https://pubchem.ncbi.nlm.nih.gov/compound/11232915
